NFYC KD MOUSE GSE56838 CREEDSID GENE 1343
Mus musculus, Enrichr library TF Perturbations Followed by Expression

Study: GSE56838
Set type: genes differentially expressed after knockdown, knockout, mutation or overexpression of the named gene
Resource: http://www.ncbi.nlm.nih.gov/geo/

Up-regulated or higher (291):
Lhx9, St14, Gsto1, Tmem130, Slc26a2, Arf4, Ahnak2, Ptgr1, Sfn, Hacd2, Fam217b, Unc45b, Scamp1, Hmga2, Slc25a31, Cldn6, Tchh, Nqo1, Parp4, Cubn, Btg2, Pih1d2, Adrb2, Rnf128, Hsdl1,
Gpat3, Srsf12, Cyp26a1, Prrg4, Calml4, Sncg, Spa17, Arap2, Vnn1, Cd109, Anxa8, Fgf5, Sct, Krt15, Pmp22, Nppb, Mlkl, Stbd1, Wls, Anxa1, Snx16, Derl3, Coch, Plac1, Pmaip1,
Crip2, Pdlim2, Gsn, Selenop, Klhl42, Gbp2, Gcm1, H4c2, Phldb2, Phldb1, Tex101, F5, Lcp1, Gabra5, Fam107b, Atf3, Mir22hg, Mlf1, Mpc1, Ddx4, Phlda1, Foxj1, Cited1, Tdrkh, Pon3,
Marveld2, Rbm46, Ltb4r2, Kdr, Ly96, Map3k5, Fbp2, Krtdap, Tex15, Ccdc158, Esam, Srgap2, Vwce, Pla2g4a, Echdc3, Plin2, Kbtbd3, Col5a2, Dzank1, Dynlt3, Ptrh1, Cfap69, Hspb2, Tax1bp3, Wdr1,
Amfr, Rbbp6, Bst1, Morc4, Cdkn2b, Lhfpl6, Arhgef26, Thbs1, Procr, Krt19, Amotl2, Mpp4, Smad6, Fbp1, Tmcc3, Hmox1, Ethe1, Gpx2, Rsph4a, S100a6, Dusp4, Scn3b, Insm1, Rab32, Dusp14,
Ripk4, Slc25a24, Creld2, Cpz, Nmnat1, Commd3, Cd200, Slc22a23, Arg2, Pdgfrl, Parm1, Rb1, Adgrb3, Edn1, Pld1, Man2b1, Ptgs2, Septin4, Parva, Cpne2, Clu, Ms4a10, Zfhx3, Bhmt, Slc38a6,
Anxa3, Wnt4, Smtnl1, Sqstm1, Efemp1, Nrk, Cbr3, Nsmaf, Ubtfl1, Myl9, Nlrc5, Snhg4, Naalad2, Abhd4, Enkur, Grip1, Amotl1, Antxr2, Rassf6, Cald1, Aqp3, Slc40a1, Sord, Socs5, Cgref1,
Fam120aos, Tceal3, Peg10, Perp, Sema3c, Vgll3, Jun, Ddit3, Hoxa1, Csrp1, Itgb2, Tusc1, Sdc4, Il33, Mlana, Cobll1, Tram1l1, Nuak1, Gata3, Nrip3, Ccn1, Tagln, Lxn, Tnfrsf12a, Calcr,
F3, Fgfbp3, Rtkn, Flvcr2, Traf3ip2, Slc4a11, Slc30a2, Ttc39a, Ets1, H19, Cpne8, Bmi1, Tent5c, Nefl, Guca1a, Vwa5a, Gadd45g, Spz1, Cfap263, Cox7b2, Bmal2, Lpar6, Cpeb1, Ddit4l, Dmkn,
Ppp1r36, Pam, Eomes, Lactb, Btbd18, Plaur, Fgfbp1, Sbsn, Cdkn1a, Nox4, Ptpn14, Ehd4, Tinagl1, Gyg1, Cd55, Hmgcll1, Btla, Krt18, Bbs7, Stox1, L3hypdh, Cldn4, Fbxw7, Spta1, Krt8,
Klf6, Fam124a, Muc3a, Serpine2, Eeig2, KRTAP4-4, Slc35f1, Fhl2, Pdpn, Cdkn2a, Fcgbp, Cryab, Sycp2, Snai2, Tmem45b, Scml2, Usp27x, Krt7, Dmrtb1, Ndn, Tph2, Crabp2, Cpeb2, SOX2-OT, Itga8,
Plpp3, Ttc8, Cxcl16, Mme, Spesp1, Ift70b, Taf7l, Tek, Phlda3, Cd34, Ccn2, Mdm2, Kcnk2, Pcdh8, Sycp1, Sec16b

Down-regulated or lower (186):
Vash2, Cdc14b, Ccdc89, Cdca7l, Tceanc, Rnf5, Trh, Lrriq4, Pnpo, Enpp4, Cdc25c, Kyat3, Pm20d1, Msl3, Ezh2, Smarcd3, Pla2g1b, Mterf2, Myo1f, Tm7sf2, Gstm2, Fzd5, Nkx6-3, Zbtb8b, Iars1,
Pgghg, Dicer1, Ndrg4, Sapcd2, Kdm4a, Tnfsf13, Slc7a1, Slc7a3, Tmem256, Smtnl2, Aifm1, Acbd7, Wfs1, Brwd3, Bnip3, Cabp4, Cyb5b, Tmtc4, Myl7, Gpx7, Poglut2, Gjb5, Cyp39a1, Dhtkd1, Chac1, Slc2a8,
Tubb2b, Acot1, Phpt1, Pgk1, Ebp, Porcn, Hspb6, Fxyd6, Atf4, Frem2, Ankmy2, Smpdl3b, Polr3gl, Stmn2, Ehhadh, Mrpl41, Sfrp1, Rec8, Sema4a, Stard4, Mia, Slc47a1, Prkaca, Fam111a, Bst2,
Egln3, Camkv, Cdc25b, Csad, Gna15, Zic5, Pimreg, Cnpy1, Frmd4a, Lefty1, Slc6a15, Ceacam20, Rbbp9, Edf1, Snhg3, Tspo, Mki67, Pfkp, Qdpr, Sptssa, Slc11a1, Map10, Tnfsf11, Ndrg2, Ttpa,
Gtsf1l, Pck2, Traf2, H2ax, Chsy1, Amer1, Cyp20a1, Lactb2, B4galnt4, Ankrd37, Nono, Pdgfrb, Tmem160, Ccng2, Elp4, Mical1, Pgp, Ilf2, Ppp1r1a, Gpt2, Fbxo5, Gli2, Ly75, Commd10, Arrdc2,
Tekt1, Hint2, Pdcl, Pnrc2, Dhcr7, Nphs1, Inhbb, A2m, Sdf2l1, Rad51c, Smim13, Smoc1, Egr1, Dnd1, Styxl2, Ergic1, Exosc1, Hsp90b1, Hpdl, Blnk, Mpnd, Alkbh6, H3c2, Anp32a, Ivd,
Aurkc, Ooep, Pycr1, Smarca1, Morn4, Wbp1, Lefty2, Ano9, Aurkb, Cks1b, Fgf17, Cripto, Yif1a, Nt5c, Rccd1, Aass, Dhdh, Actn3, Psat1, Rassf7, G3bp1, Zdhhc12, Zic2, Tcl1, Rcn3,
Atp10d, Far1, Mcf2, Arrdc4, Cdyl2, Xkr5, Bbs10, Klhl13, Acat2, Otub2
